MET_knockdown_254_GSE38343
Homo sapiens, Enrichr library Kinase Perturbations from GEO

Study: GSE38343
Set type: genes differentially expressed after knockdown, knockout, mutation or overexpression of the named gene
Resource: http://www.ncbi.nlm.nih.gov/geo/

Up-regulated or higher (300):
PLSCR4, MAPKAPK2, MRPL24, MVP, RPA3, MINDY1, STAT3, SLC1A5, NUDT5, PSMA6, IFI30, KLHL21, KMT5A, GAGE12H, RAB32, PUSL1, CYB5A, ZFAND5, IL13RA2, C7orf25, QPRT, SNRPG, TGM3, RAP2C, METTL5,
SLC35A4, TSPAN8, RCC2, AGTRAP, HSPA8, YWHAH, AGT, CHMP4B, RHOC, CIDEC, MRPL51, SOCS7, APOH, AVPI1, TDRKH, TST, TNIP2, UQCRFS1, TOR2A, MAD2L2, PRTFDC1, CRYBG1, KLHL5, CDC25B, NDUFB3,
ANAPC13, GCC1, LITAF, PTP4A1, ARHGEF16, SNX24, TNIP1, EPHX2, KHDRBS1, ERAP2, LARP4B, ASL, EFHD2, ATP5PD, PHEX, ARHGEF5, TMEM106C, MB21D2, TPRG1L, SCD, MAPKAPK3, TYW1, HSPB3, ARHGEF2, GLDC,
RAP1GAP, CFDP1, RPL23AP7, ICE1, CARHSP1, RPL39L, R3HDM4, GUSB, LIX1L, PTBP3, POLR3GL, ATG101, HES4, RNF181, IMPA2, CEBPB, APOE, GSTK1, NMB, EIF4H, THRAP3, NHERF1, CIB1, TBXAS1, TGM2,
TM4SF4, MYL6B, EDF1, DBNL, CCDC106, VDR, UQCRHL, ABCA8, LY6E, GLRX, MRPL21, TADA3, GOT1, SSBP1, ALDH1A1, GAGE12G, GAGE2B, GAGE12J, HAX1, HEBP1, CDR2L, MTHFS, IL32, ICAM1, NR1H3,
SSUH2, TLCD1, POR, NR0B1, NECAP2, TYW2, LCMT2, CIAO2A, PGD, AATF, PYCARD, ATP8B1, LCN2, NUPR1, AFG3L2, FBXO6, PRIMPOL, TOR4A, VEZF1, PRODH2, IQGAP2, CCN2, MRPS24, ECM1, GALM,
STRN4, GAGE5, ARF5, ABRACL, MEIG1, SNRPF, GPKOW, FERMT3, DUSP1, NIPSNAP2, CBR3, LINC01278, THOC7, CHCHD3, PPP1R11, LIPC, NFU1, MYRF, GAGE2E, OGG1, ACSS1, TSPYL1, ITPRIP, CHP1, GUCD1,
GARS1, SSU72, PHGDH, S100P, PPP1R15A, AP1M2, GSR, HSPA1B, CTH, INTS6L, TMEM238, EEIG2, TMEM248, STYXL1, CCRL2, CGN, NFIB, SPTBN4, WBP2, IFT43, H2BC12, PCYT2, NFKBIB, PCBP1, LAGE3,
KIF13B, INTS13, JUN, BPHL, SLC51B, ZNF485, MMP7, NCOA7, ID3, PHOSPHO2, NADK, ITPKA, TES, EPN1, DHDDS, CABYR, NEU4, JUP, ABCA4, LRRC47, TMC6, PDZK1, PEX13, AIMP2, VKORC1L1,
KIAA1143, ADH1C, LSM4, ACSF2, GAGE4, DCAF5, SRGN, AARS1, TMT1B, MAPK3, SDHB, PYGO2, HINT2, ALDH7A1, SFXN4, TYW1B, NR1H4, DSTN, MUC13, TSKU, CYB5B, SLC37A1, JUNB, TRIM24, CYSTM1,
ITPR3, NAP1L2, CHMP1B, LGALS2, DYNLL1, DDC, SEC13, PEPD, H19, GCHFR, GSTO2, PRKCB, SNX6, TMSB4X, UBE2E1, UBR4, CD2BP2, CCDC92, CHCHD2, ERBB3, KAT14, DDX56, DNPH1, H3-3A, GAGE12C,
HPD, IFT27, ENTREP3, METTL27, FSCN1, SBDSP1, NUDT6, SEC61G, TBCC, DEMA1, CDCA3, HOXB7, CRACR2B, CRABP2, CYB5R3, ZNF680, GAGE2A, MIB1, FAT4, URGCP, PRPF8, PARK7, ORM2, CADPS2, TNFRSF1B

Down-regulated or lower (300):
ABCA5, ACTA1, ADM, ADSL, AFAP1, AGAP6, AGPAT2, AGPAT4, AGTR1, AKAP7, ALDH3A1, ALKBH5, AMELY, ANGPTL4, AOC1, APLP2, ARHGAP44, ARL16, ARMC7, ARPC1A, ASZ1, ATP5MF, ATP6AP1, ATPAF2, BAIAP2L1,
BEX3, BOP1, BRAT1, BRD1, BSG, CA12, CACYBP, CAMK2B, CCDC12, CD37, CD6, CD81, CDC20, CDH2, CEACAM5, CEACAM6, CEMIP, CENPV, CHD2, CLASRP, CLDN15, CLN8, CLPTM1L, CMKLR2, CMTM7,
CNIH4, COL6A3, COPS6, COX10, COXFA4L2, CPLX1, CPSF1, CRELD2, CST3, CTXN1, CYB5D2, CYC1, CYP27A1, CYP2J2, DDRGK1, DDX41, DEFB1, DERL2, DESI1, DHCR7, DHRS7B, DHX30, DMAP1, DRG2, DSC2,
DSCAML1, DSCC1, DUOXA2, E4F1, EEF2, EFNA1, EIF3B, EIF3E, EIF4A1, EIF5A, ELAC2, ENO2, ENPP4, EPB41L4A-AS1, EXOSC4, FAM156A, FBXL6, FEZF2, FKBP11, GAD2, GAL3ST1, GALR1, GAMT, GDF15, GFUS,
GH2, GID4, GMDS, GRAMD1A, GRAMD4, H1-10, HOOK2, HOXD1, HSP90B1, IFT122, IGFBP2, INAFM1, ITM2C, ITPA, KCNF1, KCNJ6, KCNMB4, KIF22, KLHL20, KRABD4, LAPTM4B, LDHAL6B, LGALS3BP, LGI4, LMBRD1,
LRATD2, LRP5L, LUM, MALL, MANF, MAT2A, MC1R, MED31, MFGE8, MFN1, MIF, MIR221, MIR644A, MLPH, MPP3, MRPL23, MRPS25, MRPS34, MRPS9, MTDH, MTERF3, MUSK, MYH10, NAA10, NAA38,
NAAA, NASP, NAT9, NCLN, NDRG1, NELFB, NLGN4X, NT5DC2, NUP88, ORC6, OTUB2, P4HB, PAXX, PDRG1, PDXDC2P, PELP1, PFAS, PFN1, PHLDA2, PLA2G10, PLD6, PLEKHG7, PLOD3, PLSCR3, POLQ,
PON2, PPP1R14B, PPP1R16A, PRODH, PRPF38A, PRXL2A, PSAP, PSORS1C3, PTPRA, PUF60, RAB40C, RAET1L, RAI1, RAN, RASSF5, RAX2, RCN1, RDH13, RECQL4, REEP6, RGS17, RNASEK, RNASET2, RNF183, RPL13,
RPL26, RPL30, RPL32, RPL6, RPL8, RPS2, SACK1H, SARAF, SCARF1, SCARNA1, SEC14L1, SEC14L1P1, SELENOS, SERPINA1, SGSH, SIGLEC5, SLC12A2, SLC16A5, SLC1A7, SLC25A37, SLC33A2, SLC38A2, SLC39A3, SLC3A2, SLC41A1,
SLC41A3, SLC47A1, SLC51A, SLC52A2, SMG1P1, SNORA24, SNORD104, SNORD35B, SNORD56, SNORD57, SNRNP25, SNRNP70, SPACA6, SPANXA2, SPARCL1, SPC24, SPOUT1, SRPRB, SSR2, STC2, STRADA, SUN2, SYNGR4, SYPL1, TAAR6,
TBX2, TCF25, TDRD5, TESC, TF, TFF2, TFF3, TFRC, TGOLN2, THEM6, TIMP1, TJAP1, TMED3, TMEM138, TMEM175, TMEM176A, TMEM222, TMEM37, TMEM41A, TMEM63A, TMEM74B, TMEM79, TMEM87A, TMEM91, TOM1L2,
TPD52L2, TPTE2P6, TRABD, TRAM1, TRIM69, TRMU, TRPT1, TRPV1, TRPV2, TRRAP, UBB, UGT1A1, VAX1, VEGFA, VGF, VPS51, WDR62, WFS1, WRAP53, XPA, XYLT2, ZNF430, ZNF526, ZNF653, ZNF707
